Organism: Homo sapiens
Source: Enrichr library LINCS L1000 Chem Pert
Set type: genes differentially expressed after treatment with a drug or compound
Resource: https://clue.io/

Up-regulated or higher (16):
- ATF1 (activating transcription factor 1)
- SNCA (synuclein alpha)
- SRCAP (Snf2 related CREBBP activator protein)
- CALM1 (calmodulin 1)
- PIN1P1 (peptidylprolyl cis/trans isomerase, NIMA-interacting 1 pseudogene 1)
- BCR (BCR activator of RhoGEF and GTPase)
- FGA (fibrinogen alpha chain)
- CEP43 (centrosomal protein 43)
- AGL (amylo-alpha-1,6-glucosidase and 4-alpha-glucanotransferase)
- APOE (apolipoprotein E)
- HNRNPH3 (heterogeneous nuclear ribonucleoprotein H3)
- ASRGL1 (asparaginase and isoaspartyl peptidase 1)
- HEMK1 (HemK methyltransferase 1, mitochondrial release factors N(5)-glutamine)
- CDHR1 (cadherin related family member 1)
- CYP39A1 (cytochrome P450 family 39 subfamily A member 1)
- C2CD5 (C2 calcium dependent domain containing 5)

Down-regulated or lower (8):
- CAPN3 (calpain 3)
- CES3 (carboxylesterase 3)
- EPS8L2 (EPS8 signaling adaptor L2)
- GRN (granulin precursor)
- IFT81 (intraflagellar transport 81)
- ITPK1 (inositol-tetrakisphosphate 1-kinase)
- LBR (lamin B receptor)
- NTRK2 (neurotrophic receptor tyrosine kinase 2)

Set: CPC009 PC3 24H-BRD-A60784279-10.0
